Gene list: CRCGN017_MCF10A.WT.HP_24H:O16
Species: Homo sapiens
Database: Harmonizome dataset Carcinogenome Chemical Perturbation Carcinogenicity Signatures
Description: dichlorvos 101.38 um perturbation at 24 h in MCF10A.WT.HP (Carcinogenome)
Set type: small molecule perturbation
Association: gene-small molecule perturbation associations by differential expression of gene following small molecule perturbation
Measurement: gene expression by L1000 assay

Increased expression (136):
SNAP25, PTGS2, TP53BP2, WIF1, ADO, DNAJB14, LOXL1, SLC25A13, CNRIP1, COMP, HAT1, TCFL5, FGF1, ACAA1, ZNF350, WDR7, COL11A1, RAB31, NME5, ATP1A2, ATMIN, ZNF197, DPM1, GABRA1, ZNF813,
AGL, TMEM100, PDE1A, TXNDC9, PEX11A, CROT, B3GAT1, FXYD7, ITGAV, AGR2, GOLGA8F, TBC1D12, CEP15, ZNF267, RBFOX1, TVP23B, MXRA7, MAPK10, CCP110, FAM13B, ISOC1, MCTP2, MAPKAPK5, STXBP3, GPC5,
GUCY1B1, SLC12A5, GPR183, SLC6A1, PPP1R3D, NUP42, MCM9, MICALL1, KCNJ16, CHMP5, SLC17A7, MCMBP, ZNF22, ZNF562, NAP1L3, HPCA, RYR3, COPS4, ELMO2, ART3, ZNF415, NFKBIE, GRM3, PTPRD, ANKMY2,
GHR, SGMS1, SDC2, FUBP3, RWDD3, KCNAB1, TAF5, TBPL1, THAP10, ATP6V1G2, SLC24A3, AK5, ZNF571, KANSL1, CD302, LGI1, DCP2, SYN2, TMEM165, GABBR2, GGH, MYT1L, RGS7, SCHIP1, P2RY6,
CDH11, ZIC4, PLAAT4, CD160, CHRNA1, MOG, GABRA2, ELF2, MFF, PCP4, APLNR, MMP2, SNAP91, LAMTOR3, CISD1, ITGAX, ESRRG, MYH3, NBEA, GNE, RAP2A, NRGN, ENC1, SLC30A1, BEX4,
MAGEH1, MTMR6, YPEL1, PSMA4, TTC28, KLHL2, ZNF222, SYN1, ZEB2, UCHL3, GAR1

Decreased expression (156):
CCT5, KRT14, TUBA4A, FASTKD5, OXA1L, TKT, PLOD3, AKT1, GFUS, C2CD5, ETFB, KIF14, MT2A, MSN, VPS28, MAPKAPK3, DDIT4, FPGS, CARMIL1, PFN1, ITFG1, MVP, PHKA1, STUB1, MGAT4B,
COPS7A, KIF2C, PAFAH1B3, LOC112694756, TWF2, NFKBIA, PLK1, PLCB3, SPAG7, EVL, MRPS2, HSPB1, RPS6KA1, MT1X, NPDC1, ARFIP2, NT5DC2, ACTN4, COG4, GATD3, HGS, ADGRE5, AXIN1, CDC20, PRRC2A,
MCOLN1, ABCF3, UBA1, ITGA6, UCKL1, G3BP1, BAG6, UQCRC1, TOMM40, MRPS16, RBM10, NAP1L4, WDR6, SHC1, ARL6IP4, DLST, H1-10, GNAI2, ECH1, RPL8, SORBS3, TGFBR2, MRPL12, CAPRIN1, VAT1,
SEMA4D, CLTB, UQCR10, TRAP1, IFRD2, BCKDK, LSR, RBM42, ATP5F1D, RHOT2, TSR3, NPLOC4, NISCH, TUFM, HRAS, STAP2, DUS1L, AMDHD2, MCF2L, NR2F6, HNRNPAB, HMG20B, EIF4G1, VARS1, CBR1,
PSMD2, B4GALT2, ANKFY1, DDRGK1, CTDNEP1, WASHC4, ATP5PO, CD81, INF2, CDK9, CHMP1A, ACADS, FAM3A, EIF4H, RPL36, ACY1, CABIN1, USP13, TEX264, MTA1, ATP5PD, COL17A1, ERCC2, RUSF1, CDC42BPB,
COX8A, ENTPD6, TMEM214, RCC1L, TFDP1, STXBP2, FSTL3, MAP2K2, CTSZ, TNIP1, APPL2, INPPL1, FURIN, SCARB1, ESRRA, NDUFA9, SCAMP2, MRPS18B, PTBP1, POLR2I, PEX10, HELZ, MRPL23, MAPK3, CAPNS1,
IDH3B, LGALSL, F2RL1, MRPL4, TBC1D9B, ITPA
